# BCAN

Organism: Homo sapiens
Source: CM4AI KOLF21J CRISPRi Gene Perturbation Atlas, Harmonizome

Up-regulated genes (271):
ABHD15, ADAT3, AGTR1, AIPL1, ALOX15B, ALX4, ANGPTL3, ANK2, APOBEC1, AQP6, ARHGAP20, ARMCX5-GPRASP2, ARTN, ATG14, AVPR1A, AVPR1B, B3GNT9, BARHL1, BTK, C10orf90, C1orf141, C2CD4B, C2orf66, CACNG8, CAPN12,
CCDC42, CCER2, CCT8, CD6, CDKL1, CEACAM5, CEP68, CES4A, CFAP47, CHIT1, CHRD, CIMIP4, CKMT2, CLASP1, CLDN22, CLEC14A, CNOT12, CRISPLD1, CTAGE9, CUTC, CXCL13, CYP2C8, CYP3A43, DCDC2C, DDX4,
DLK2, DMP1, DMRTA1, DNAJC13, DNAJC22, DPEP2NB, DUSP6, DYTN, EMP1, ENAH, ENGASE, ERVV-2, EXT2, EXTL1, F13B, FAM167B, FAM186A, FAM209B, FAM240A, FANCF, FBXW12, FGF9, FGFR2, FOXA1, FOXJ1,
FPR2, GAGE10, GALP, GANAB, GINS4, GJB3, GLOD5, GOLGA7B, GOLGA8M, GPR146, GREM1, GRHL3, GRIP2, GRXCR1, GSE1, GSK3B, GSTT4, GTPBP4, H4C14, HEXIM1, HMGCS2, HPX, HRH1, HSD17B13, HTR1B,
HVCN1, HYAL3, ICAM4, IDI2, IL16, IL31RA, IMPA2, IMPG1, ITGAD, ITGAM, KCNK5, KCNU1, KCNV1, KLHL1, KRT86, KRTAP4-1, LCN15, LCNL1, LIM2, LIPK, LOC124905976, LOXL4, LPO, LRCOL1, LRRC24,
LRRC43, LRRC69, LRRTM4, LY96, LYPD6, LYZL4, MAB21L1, MAEL, MAS1, MC4R, MIA, MIMS1, MKRN2, MMP10, MNS1, MORC1, MTCL3, MYOM2, MYOM3, MYZAP, NAT16, NFE2L3, NFILZ, NNMT, NPIPA5,
NPY2R, NR5A1, OCM, OR10H1, OR56A4, OR56B2, OR8D4, OXNAD1, PARP3, PCDHB9, PCDHGA12, PCDHGB4, PCID2, PDF, PGM5, PIKFYVE, PIP, PLEKHA5, PNMA8B, PODN, POMC, PRF1, PRG4, PRODH, PTGER2,
PTH1R, PTH2, RABGAP1, RAD21L1, RAMP3, RASA4B, RASAL3, RASGRF1, RASL10A, RBM24, RBP4, RBPMS, RDH8, RECQL4, RGCC, RHEX, RHOJ, RIIAD1, RIOK2, RNF34, RUFY1, RUNDC3A, S100A3, S100G, SAG,
SAMD9, SAP18, SELP, SERPINB2, SFTPB, SGCA, SH2D1B, SHOX2, SIX2, SLAMF6, SLC17A8, SLC18A1, SLC25A2, SLC26A9, SLC35E2B, SLC37A2, SLC39A5, SLC46A3, SLC5A9, SLC7A4, SLCO6A1, SLFN12L, SLX1A, SMIM43, SORL1,
SP5, SPAG9, SPATA22, SPCS1, SPDYC, SPDYE11, SPRN, SUPT20HL2, SUSD2, SYNE4, SYNGR4, TAF9B, TAS1R1, TAS2R1, TBX20, TBX3, TEX101, TF, TH, THEM5, THTPA, TMEM81, TMEM86B, TMPRSS6, TNFRSF13B,
TNMD, TNR, TOPORS, TRIM60, TSPAN19, TSPAN32, TTC7B, UFSP1, UROC1, USF1, USP34, UTS2B, VAMP7, VGLL3, VPS36, VSIR, VSTM5, XPNPEP2, YPEL2, ZBTB42, ZNF503
